Organism: Homo sapiens
Source: Enrichr library L1000 Kinase and GPCR Perturbations
Set type: genes differentially expressed after knockdown, knockout, mutation or overexpression of the named gene
Resource: https://clue.io/

Up-regulated or higher (300):
SCN7A, CEP41, PID1, KCND3, CYP2E1, PCBP3, KIF13A, GNAT2, GPR45, TPD52L1, RFPL3, CPQ, SMC3, C2CD3, BBS9, ZNF287, TRIM15, JAK3, POGZ, PAPOLB, IL9R, COG7, ZNF211, IMP4, PVT1,
RNASE1, ARHGAP35, TIMP1, ICAM3, CTNNBIP1, DNAH3, MAGEL2, CXCR1, PDE6C, ASIC1, BCHE, POLQ, STATH, RGS3, ETFDH, EPB41L4A-DT, SETD2, OR11A1, LOC100131825, TIAM2, PSKH1, ADORA3, MYF5, PHKG2, HDGFL3,
SH2D2A, ACSL6, GPR63, PTTG3P, HR44, PIN1P1, EFS, IMPG1, ZMYM4, SMG7, TTLL5, ZNF544, TBX1, ATP9B, LINC01711, FLJ20712, NPAP1, LOC100505870, MARCHF2, LINC01963, DKFZP434C153, EPM2A, MYO7A, GTPBP2, FGD1,
RAB40AL, GNB1L, TACR1, BGN, HSPB3, AGL, ZMAT4, GUCY1A2, FAM153A, OR3A1, CYP39A1, MAPK8, FBXO41, A2M, MC5R, SYN3, PTPRJ, ZMYM1, FGF22, PCDHA10, ADNP2, PLA2G4A, APEX1, ZNF219, ULK1,
PDLIM3, NOTCH4, MRPL2, SCN10A, NMBR, CBX5, SLC35E1, MYO1F, RNF185, TMCO6, PLEKHO2, SH3GLB1, DNM3, HYDIN, PDE6B, TMEM238L, TONSL, SLC66A3, DNAJB6, TM6SF1, DEPDC5, DGKA, ERI2, OR7E19P, ST3GAL2,
KRT23, NOVA2, N4BP3, ACSBG2, CA11, IBA57, SND1-IT1, HS2ST1, SSX7, NOD1, TBXT, PPOX, WRNIP1, CYSLTR2, SYT12, OR7E87P, ORC1, EPB41L4A, IFNA7, MKNK1, GALNT3, RANBP6, DCTN4, MLXIP, CCZ1B,
RHAG, TUBA1A, DNAH9, ZNHIT2, TCEAL2, NHLH2, LPCAT3, EPB41L5, GSTCD, ITGAM, GRIK1, ANP32A-IT1, LRIG2, ZPBP, ANKRD34C, MTNR1B, HOXA3, FAIM, NOS1, SRD5A2, CFAP45, KLKB1, C8orf44, RNF17, ACHE,
FLJ21369, IFNA16, RRH, OTUD4, CEBPB, CATR1, ZBTB7A, TTC23, ZNF221, FAABTP, BRSK2, NR4A2, ADAMTS6, TDRD12, CERS4, CSNK1G1, BPESC1, CEP57, MYL10, PRR11, ITGAX, SLTM, CHRND, KRT19P2, JTB,
NOCT, PSG11, PRKAB2, CENPE, SPICE1, GPR137, USP21, GPR75, INHA, GTF3C4, H4C11, SMNDC1, CRTC3, RANBP3, THOC6, AAMDC, SOX2, SIK2, CHAC1, ZBTB22, CARF, CFAP46, MEGF8, PKLR, HDAC3,
HCRTR2, CD33, GSN-AS1, SRPK1, EPHA5, NOL3, SLC38A1, ZNF667, MORF4L2, TAF6L, ONECUT1, MT3, KCNQ1, HCG4B, ZFAND6, ESPN, ADAM5, RPH3A, KIAA1654, ZNF277, CDH13, CHMP3, ZNF460, PPP1R12B, VPS11,
KLRA1P, ADRB3, PRDM16, SDC1, TTK, C3, CNKSR2, PRLR, TBX4, ZNF235, BOP1, RASSF2, CAPN6, KCNMB2, RBM17, SUGP1, MAGI2, PCDH1, LEMD3, RPE65, PRMT8, IGSF9B, ATP1B4, SPATA1, ZNF780B,
SOX30, NPIPB3, FAM149B1, PPP1R3A, NPVF, TET3, ADRB1, MAP9, ELAC2, DRD2, ACKR5, L3MBTL1, DELEC1, ATP6V1G2, BRD7P3, SPTB, OTOF, SCAND2P, NRXN1, NPR3, ZC3H3, MGC13053, EFHD2, STAMBPL1, QRICH1

Down-regulated or lower (300):
CHPF ZNF430 MTIF2 ABI1 JADE2 SLC35F2 NAXD AFF1 MCM3AP SDF4 MEAF6 TSPAN3 IGBP1 DLG1 RNF126P1 NSMAF PAX9 FAM204A PPARA ZNF222 OSBPL2 ATG4B MRPL22 CACNA1B RRP8
PLPPR4 NPR2 HOXD9 PPIA SLC25A15 PTCH1 SHPK RIOK3 SPON2 CHMP7 MOAP1 FOXJ3 SH2B1 BFSP2 RBM34 RPS24 CCDC88C WNT1 MAP6D1 TRIM9 PTPN21 ZBTB32 TRAPPC12 CCT5 FAXDC2
CTSC PRKRIP1 RNF32 RERE SCN5A PCBP4 HSPA8 MTERF4 SRSF7 SNAPC4 SIDT2 DRAM1 PIP5K1A FAM174C SCAP MTHFR MAPK8IP3 MKS1 ABCA12 CYP20A1 GREB1L ANAPC5 PES1 MEGF9 GPX4
DGKE RASA1 PSMG1 CCT4 NPTX2 GFPT1 RBMXL2 PPIB GRN FMO1 PALS2 MRPS7 RPS18 NKX3-2 CSK HAVCR1 CASKIN2 UBE3C UQCRH MPL SLC67A2 HSPE1 NSUN5P2 PPP2R3C SACK1E
SYMPK ZMYND8 CTSB PACS2 TMEM50A LSM14B STMN1 RFNG CDC25A NXPE3 KCNC4 WDCP ATF6B CEMIP2 PRAMEF10 COX7A2L EIF4G3 FADD SLC6A6 POLR3F EEF1A1 PAFAH1B2 USP16 NADK SPHK2
AACS HERC2P3 GPR35 L1TD1 GABPB1 TOMM22 SLC38A2 LMTK2 FOXN2 UTF1 GPR39 DPH2 MAP4K4 TMEM39B RBM38 EMC7 FAAP100 RPL27A MNMIP1 POLR2F SLC38A12 EMC1 NKX2-8 FGF17 ECE1
PRKCD CPLANE1 TUBG2 KAT5 RCN2 PRKCA BICDL1 GDF15 GRAMD4 LEFTY2 APOBEC1 NIPA2 UIMC1 RPL36A COASY TGFBI FAM66D STK11 ASMT WAPL MTMR2 SULT1A1 COX17 DUS1L RCHY1
RBM25 OR6A2 LEPROTL1 NPEPPS SNRPB2 ULBP2 ZNF142 ENTPD2 UGT2B28 SMG5 KRT8P12 ZNF318 PHLPP2 TSG101 TMEM40 DLK2 HSD17B11 YIPF2 ITSN2 RNH1 ATXN7L1 TRAPPC3 MLST8 LDLR PTPRG
NPC2 KCNK15 LOC57399 WDR76 FLJ22184 GABARAPL2 MPC2 MED8 BZW1 POP5 ANXA7 ATP6V0E1 GIPC1 ZNF174 TAGLN RORB RPLP2 RCC1 RABGGTA TCEAL9 TIPIN RPL41 ERGIC3 FBXL8 ALDH7A1
OLIG2 ERP29 ZDHHC6 CRYBA1 E4F1 KRT75 HP1BP3 AAMP OR10C1 GAMT CYP2F1 TUBB KDM5A MVP CAD KRT18 ZSCAN12 CCDC51 ADAM10 TRAF4 DHX40 TEX28 ING1 FZR1 PRPF3
PHKA1 EPS15L1 SLC35F6 TUFM SLC9D1 HNRNPK RPLP0 RFC4 UXS1 PPM1G RAPGEF3 INTS14 HACD1 GPKOW ACE2 NF2 ZNF484 CLCN6 LSM1 PPP1R13L PCNA RCAN3 PFKL DPYSL2 VPS51
TMEM94 URM1 STUB1 AURKAIP1 DMRT1 RPS14P3 SDF2 EVA1B GOLGA7 EDF1 ANKZF1 ZDHHC24 TOMM20 MORC1 ITGB1BP1 NPM3 PSMB5 CAPN10 CRK CROCC UBA3 IARS2 RTCB RDH14 NFU1

Gene list: GPR153 knockdown 96h HEPG2
